FOSL1 KO MOUSE GSE43695 CREEDSID GENE 2301 UP
Mus musculus (genes given as human orthologs), ChEA3 benchmark signatures

Content: genes that go up after a single transcription factor is knocked out, knocked down or overexpressed (GEO study)

Genes (304):
AAAS, ACKR1, ACKR3, ADAMTS4, ADGRE1, ADGRG5, AIF1, ANGPTL4, ANKRD1, ANLN, ANXA8, AOAH, APOBEC1, APOC2, APOD, APOE, AREG, ARG1, ARHGAP11A, ASF1B, ATF3, ATP8B1, AURKB, B4GALT5, B4GALT6,
BCL3, BDKRB1, BHLHE40, BIRC5, BRINP1, BST2, C1QA, C1QB, C1QC, C3AR1, CCDC80, CCL17, CCL2, CCL22, CCL3, CCL7, CCL8, CCN1, CCN4, CCNA2, CCNB1, CCNB2, CCNG1, CCR1, CCR2,
CCR5, CCR9, CD109, CD200R1, CD68, CD80, CD86, CDK1, CDKN1A, CEMIP, CENPE, CEP55, CERS3, CFB, CFP, CH25H, CHL1, CHRNA7, CHSY3, CKAP2, CLCA1, CLCA2, CLCN5, CLDN4, CLEC5A,
COL1A1, COL1A2, COL3A1, COL5A2, COL8A1, CORO2A, COTL1, CPXM1, CRCT1, CSF2RB, CSF2RBP1, CTSD, CTSS, CX3CR1, CXCL10, CXCL13, CXCL14, CXCL9, CYP7B1, CYTH4, DBN1, DCSTAMP, DDIAS, DDX60, DHX58,
DISP2, E2F8, EDA2R, EGR1, EGR2, EIF2AK2, ELN, EMILIN1, EMILIN2, ENC1, EREG, F13A1, FAM110D, FBLIM1, FCGR2B, FCGR3A, FGF2, FKBP5, FN1, FOLR2, FSCN1, FST, FSTL1, GADD45G, GAS2L3,
GAS7, GATM, GBP5, GDA, GDF15, GFPT2, GJB4, GLA, GNA15, GPNMB, GPR176, GPR35, GTSE1, HAL, HAS2, HAVCR2, HCN1, HEXB, HMOX1, HPGDS, IFI44, IFI44L, IFIT1, IFIT3, IGF1,
IL1R2, IL1RN, IL2RA, IL6, INHBA, IRF7, IRGM, ISG15, ITGA5, ITGAE, ITGAM, KDELR3, KRT18, LAIR1, LAMA1, LAT2, LGALS1, LGALS3, LGALS3BP, LGMN, LHFPL2, LIF, LILRB4, LITAF, LOX,
LRRC25, LTBP2, LY6G6C, LY86, MAFB, MASTL, MBOAT1, MEDAG, MEST, MGP, MILR1, MKI67, MLKL, MMP12, MMP13, MMP14, MMP19, MMP3, MMP8, MNDA, MS4A4A, MS4A7, MSR1, MT1A, MT2A,
MTHFD2, MX1, MX2, MYC, NCAPG2, NEK6, NLGN2, NNMT, NPL, OAS2, OAS3, OASL, ORM1, OSMR, P2RY6, P4HA3, PAPPA, PGF, PHLDA1, PHLDA3, PI15, PLA1A, PLAC8, PLAU, PLCD4,
PLD4, PLEKHO2, PLK1, PODN, PPA1, PPP1R13L, PRG4, PRR11, PRRG4, PSRC1, PTAFR, PTGER4, PTGES, RAB3IL1, RAP2B, RGS16, RNF213, RSAD2, RTP4, S100A14, S100A4, SAA3P, SAA4, SBNO2, SCARB1,
SELP, SERPINE1, SERPINE2, SESN2, SFN, SFRP1, SGO2, SH3BP2, SH3PXD2B, SIGLEC1, SLAMF9, SLC11A1, SLC19A2, SLC29A3, SLC37A2, SLC39A14, SLC4A11, SLC7A5, SLC7A8, SNAI1, SOCS3, SPP1, SPRR1A, STAT2, STING1,
SYT12, TAP1, TARM1, TBC1D2, TFPI2, TGFBI, TGM1, THBS1, TIMP1, TLR9, TM4SF19, TNC, TNFRSF10B, TNFRSF12A, TNFSF18, TNFSF9, TNIP3, TPX2, TREM2, TSPAN4, TUBB6, UBE2C, USP18, VAV1, VCAN,
VSIG4, XAF1, ZBP1, ZRANB3
